Gene set: AA-45-SU80_1uM
Species: Homo sapiens
Database: Harmonizome dataset NIBR DRUG-seq U2OS MoA Box Gene Expression Profiles
Description: Dose=1uM, Phenylpiperazine (Novartis, 7096)
Link: https://pubchem.ncbi.nlm.nih.gov/compound/7096
Set type: drug perturbation
Association: gene-drug perturbation associations by differential expression of gene following drug perturbation
Measurement: gene expression by RNA-seq

Increased expression (5):
BLVRB, LDHB, EIF3K, SRMS, MTFP1
